GSE207582_4_v_3_testosterone_mouse
Mus musculus (genes given as human orthologs), Harmonizome dataset RummaGEO Drug Perturbation Signatures

wt orx + v prostate wild type vehicle vs noc orx + prostate arnoc/ testosterone (RummaGEO, )

Study: GSE207582
Link: https://rummageo.com/term-search?q=GSE207582
Set type: drug perturbation
Association: gene-drug perturbation associations by differential expression of gene following drug perturbation
Measurement: gene expression by RNA-seq

Increased expression (1471):
CRY1, UFSP2, NUDCD1, ALK, NCOA4, TTC39C, RPF2, MPI, GNPTAB, PYCR2, TP53BP2, MRPS14, PCDH1, RINT1, PGM1, UNC45A, OLFML3, EXOC6, KEL, FAR1, ABCA5, RNF180, CYP4B1, POFUT2, PDHX,
MPRIP, MAT2A, BAALC, MFSD12, TMEM117, KLF9, DENND3, DPYD, COPZ2, GGA2, WFDC8, ANKRD13A, IDI1, SCP2, COPB2, STX18, SGO1, KANK4, AACS, TUBGCP4, MED22, SLC25A44, LYSMD3, ZNF217, ZBTB18,
BET1, PHF19, PAQR8, PKD2L1, GMPPA, GLG1, ABCF2, TRNT1, ACSL4, ZSWIM1, UPB1, ENSA, ALG11, ADAM11, ARID2, DDX54, OR51G1, RCN2, EFNA3, CYP20A1, P2RY2, JTB, HMGN5, PDIA4, GORASP2,
ASS1, ZNF354B, REXO2, LRATD1, ERAP1, PRDM4, MGRN1, MPP3, KCTD14, PI4KA, CDV3, APOF, FUCA1, JPT2, CSDC2, GMFB, MYO1D, ERLEC1, BRI3BP, CCNH, NIPA2, PMM2, TMEM234, GPATCH2, MPP2,
ARFGAP3, AXIN2, UBAP1, CREB3L4, AFMID, SNORC, ZDHHC24, PGK1, RHBDD3, MX1, TCF19, ID4, WDR59, EML2, SETDB2, RAB27A, DSTN, ALDH6A1, BRCC3, ATG5, SLC26A4, SELENOK, SLC39A10, GNMT, FUT1,
TICAM1, CLN5, ODR4, DPM3, ECI1, TVP23B, QSOX2, NCAPH, TRAPPC10, TDG, OSTM1, HEXIM1, STT3B, TSC22D3, SLC29A3, CDC37L1, ACOX1, PIAS2, FNDC3A, LRRC28, SLC30A2, FYB2, POLR3K, TLE4, SNRPN,
BECN1, MAGT1, PSAT1, AZIN1, FAM174B, ATP1B3, SNX11, BDH1, SPC25, MEGF6, CHUK, SLC5A3, GNPNAT1, NSMCE3, SAMD12, ORMDL2, SRP9, DCLK2, E2F2, MIMS1, TMEM167A, BPNT1, MIB1, TMEM50B, WIF1,
MPND, AHCY, P4HB, ATP12A, URB2, COXFA4, TWF1, ERO1B, MDH1, QNG1, IRF2, PSMB5, PRLR, GTF2H1, CC2D1A, AUTS2, OTUD3, PREB, HOXB13, SLC25A5, PTGES, APIP, NPDC1, BOP1, SRMS,
GTF2B, PEX5L, INTS1, UBE2J1, SLC25A38, UFSP1, PI4K2B, IFT20, KCNK1, SELENOS, NDUFC2, STRA6, SLC27A2, SCAMP1, KCNIP3, PPFIA3, TCAF1, RTN3, CTNNBIP1, GNAS, ASB11, SDHB, ATG4A, PPP1R10, FICD,
KPNA1, TMEM258, WDR70, BNIPL, RHPN2, MBD1, FAT1, SDF2L1, MAP3K13, PDZK1, MLEC, MBTPS1, MTPN, TAF13, SIPA1L3, TNFRSF21, PRKAA2, ABCC4, ERGIC1, NUDT22, PRRC1, ERP29, ACBD5, MSRB1, FOXK2,
SARAF, C18orf32, PTK2, STX3, ARFGEF2, DOK6, LANCL3, CSTF3, ABRACL, TRPV6, UQCR11, ASDURF, TSPAN5, IMPDH1, OGFOD1, RABIF, IGF2R, TMEM238, SNX16, MGAT5, NKX2-6, TCN2, NUCB2, AMT, PPP2R1B,
LAP3, UQCRFS1, PPP5C, ATG3, FKBP2, BIRC6, CD320, TEAD4, PCDH18, MSMO1, RCHY1, IFI44L, MFSD11, SCAP, CNNM4, VSIG8, H2AZ2, ATP6V0A1, SGPP1, CMTM4, RWDD2B, RASD1, OR10S1, PTP4A1, MORC4,
COQ9, PRDX4, H3C13, GALNT4, GNA11, GFPT1, GUSB, TMEM208, KIAA1958, PAPOLG, BAZ2A, TSPAN31, EPB41, COX4I1, ADK, CDC42BPG, MMP16, ATP6V0D1, RNF7, CHID1, L2HGDH, FKBP4, AKR1B1, MIA3, IRX2,
TENT5C, MROH2B, PPA1, HAPLN2, CERS4, B4GALNT3, CDC50A, CREB3L2, NAPA, ISCA2, TTC23L, CDC7, PDLIM2, CDC42SE2, GRAMD1A, NRIP3, PTPN11, ITFG1, TMED10, OS9, NT5DC3, SCFD2, AP3S1, MAGED1, ATP5PB,
FKBP5, IRAK1, AIFM1, MPHOSPH9, PNMA8A, OGFOD2, IL5RA, RFNG, HSP90B1, POLR2L, NOL10, NFKB1, ALDH18A1, NECTIN1, SCMH1, RMND5A, ALDH1L1, RAB39B, SUSD2, TMED4, ABCA7, CELA1, SIL1, ARRDC5, GARS1,
SNX25, TMEM39A, SNX10, MTNR1B, BCL2L15, EPRS1, FEN1, KCTD5, MINPP1, TMEM176A, TLCD2, OLA1, GCNT3, CADPS2, GOLGA3, GFRAL, TMED2, ABHD3, C3orf22, TMEM242, G3BP2, GABRA4, PRRG1, SEC63, STRAP,
LYRM9, RNASE1, TACR1, C1orf122, YBX1, FAM162A, STK39, HYOU1, BLZF1, C18orf54, ATG4C, ATP8B1, LRRC52, RSAD2, INTS10, THOC2, HSPA4L, LSR, HMGN3, SNX19, CDC25A, DENND11, TXNDC5, COA3, SLC16A10,
SLC19A2, SKP1, HSD17B10, ASNS, C1orf198, C1QTNF12, ATP11A, UBE3C, EIF2B1, NRBF2, UCHL5, GRAMD2A, NDST2, BAMBI, PCSK7, UBQLN2, FOXRED1, ARL5A, PIGA, TOLLIP, SNX1, ANKLE2, SLC16A6, AP2A2, HIF3A,
GNE, TMEM184C, MTURN, RUNDC3A, DCAF4, PERP, CYP27A1, PERM1, SLC38A6, ASL, STARD7, RNH1, HEXA, LYAR, ZNF25, RIOK3, ALS2, AQP11, LCMT2, C1orf74, PSMD14, FAH, FXYD3, NBR1, AGPAT3,
B3GALNT2, ADI1, SPRING1, SLC35B1, FAM20C, MYZAP, ASRGL1, MPHOSPH10, BTBD3, CNOT11, HM13, ARIH1, GPHRA, RGS7BP, MGAT2, TMEM167B, LMNB2, CYCS, TEX10, TRIM37, DERL3, KLF15, HOOK1, SLC30A4, ACER2,
SEC23B, CSTB, COX15, S1PR3, HID1, DAB1, GORASP1, SRPRA, ST8SIA2, KCNK7, NEK7, ATP1A1, PTGES3L, MEI1, BMP7, NCALD, NFX1, BSG, FBXW7, ANO6, M6PR, RIC1, TTC13, B4GALT1, GOLM2,
DERL2, PREPL, RRAGA, CARD14, ATP1B1, RAB4B, KBTBD8, PCBP1, TMEM97, CTDSPL, GANAB, PTPN9, SEC31A, TTLL6, HDLBP, SLC1A5, TMEM160, MAPK1, SPINK5, SMG9, SLC16A12, MRPL10, WIPI1, SLC25A40, DNER,
INSL6, MVD, MARCHF5, GLDC, MICALL1, ORMDL1, RNF26, ILF2, GGT1, NRN1, NUDT5, SLC12A6, KCNH2, ARF1, SEC61A1, CYSTM1, KRTCAP2, AZGP1, NADK, ACSL5, SLC25A15, DCLK3, GK5, RAB3A, ST13,
ARL8B, USO1, RRM2B, TMEM38A, DHCR7, QSER1, RMDN3, SCYL2, MIGA1, PECR, RWDD1, DBT, GGTA1, IPO8, PAQR3, COG2, TTC7B, RAB9B, PHKB, SPTB, PITPNM2, ARC, NPC2, EMC8, GALNT12,
MME, CTH, RAPGEF4, ERGIC2, FBF1, TIGD2, SEC23IP, SCML4, FAM184A, SULT1B1, PAPPA2, MOSMO, IER3IP1, TREX2, PYCR1, TARS1, ATP7B, COPB1, VMA12, WDR7, IP6K2, ABCB6, CRYBG2, SYNJ2, CDC123,
EPHB6, NUCB1, MRPL17, PDE1A, SLC25A32, TXN, MEGF9, SPCS2, CORO1C, PROM2, RNMT, PURB, B4GALNT2, FPGS, KCNN4, PDIA3, CEP68, SSR2, DMXL1, SHB, PGAP2, PLS3, CYP51A1, SSR3, KDELR2,
ARSB, GRHPR, UBA1, SLC39A9, NBEAL2, C2orf92, LRRC59, ARHGAP44, ZNF324, XK, TBL2, PPIF, ELL2, ZSCAN29, UBQLN1, SLC44A4, UBXN4, ALG3, VMA21, ALG12, LRPAP1, PRSS53, BSCL2, ATP6AP1, ADAM22,
ADAMTS8, ODC1, FZD6, PLCXD2, EFCAB5, METTL16, NRAS, TPH1, LARP4, QPCTL, FBXO33, AHCYL1, NIPAL1, EIF2D, NDFIP1, C8orf58, CXXC4, SMIM1, FCAMR, KLHL27, ACADSB, PIRT, HSPB8, TYRO3, RNF186,
CDH20, ACAT1, PLCD1, PKIG, SUCO, RFTN2, TPD52L1, TULP3, CNDP2, HSDL2, GPD1L, NPLOC4, OSBPL1A, UQCRQ, WBP2NL, PSIP1, RBM47, SH3BP4, ZNF791, DDB1, ALDH7A1, CMPK1, PROC, DPY19L3, GNAT2,
HERPUD1, ANXA1, USP2, PPP3R1, TPD52, RBBP7, SPDEF, SLC35F6, WFDC13, ANKRD13B, MAP3K21, GOSR2, SLC25A17, PPFIA1, SLC38A10, ST6GAL2, BCL2L2, SEL1L3, UBA5, INTS2, SHROOM1, SLC30A7, BAIAP2L1, SLC68A1, SEC24A,
RHEB, SLC35B4, EIF3L, TPPP3, ASB6, TTR, TIAM1, COG1, PDXDC1, TMED9, EIF3B, MTCH2, KYAT3, PDZK1IP1, EIF3A, ABITRAM, RALGAPB, NOB1, BMP2K, OSBPL6, SP5, SERPINB5, CNIH1, EWSR1, TMEM238L,
STIM1, USP15, WNK2, ACE, EDN2, SLC35A2, ABCE1, SLC39A11, CRLF2, ROPN1L, NEK2, ANKDD1A, GJB3, ENTPD7, AKAP19, SPCS1, PLA2G12A, PDIA5, ENTREP2, SPOCK1, SORT1, TKTL1, HIGD1A, KMT5A, SLC35E1,
CLCN3, CALR, SREBF2, CBS, PRKAR2A, COG6, POU6F1, PSMD5, FAM91A1, SS18L2, GBF1, CLIC3, HSPA5, SLC31A1, SOX13, NDUFA1, TSPAN3, CHD9, AIFM3, GLB1, CLTC, PRRG4, AASS, KPNA6, STK17B,
NT5C3A, AP1M2, DERL1, TMEM147, SOX9, C6orf15, TARS3, USP6NL, KDM5C, MYH10, GFOD1, ABCB10, KIAA1549, HMGCL, GOLGB1, CRABP1, HABP2, MTMR1, PLEKHS1, SQLE, KDELR3, TIGAR, ECHS1, PIP5K1B, ROR2,
A3GALT2, RNF126, B4GALNT1, SP8, SIN3B, SLC25A48, B2M, CLINT1, P4HA2, KPNA2, CCND3, DRG2, ANO9, TFAP2A, ATP13A1, SLC2A12, C1GALT1C1, ARID3A, GJB2, TBC1D8B, C12orf56, CCDC92, RNF130, CD160, C1GALT1,
SFMBT1, RAB1A, PLEKHA3, UGGT1, DHX16, FAM186A, CBLL1, SAR1B, EXTL2, UBE4A, AGR2, E2F1, ATP6V1H, ARFGEF3, CIB4, BBLN, EFR3B, ACY3, FLRT3, COX10, KCNK6, EDEM1, HRH3, SGIP1, RGS2,
ATP2A2, IVNS1ABP, GRAMD2B, GCN1, MTMR4, NANS, SPTSSA, CMTM6, ACOX3, SLC7A1, SLC39A6, CHST13, TMEM35B, ATF6B, DDX55, TCP1, CD28, TTC39A, TPGS2, RPRD1B, TMED3, MCFD2, ST7L, GCDH, SEC11C,
FEM1A, ABRAXAS2, PFKFB4, EIF2AK4, GJA4, ST7, SH3BGR, CENPC, P2RX1, ACTN1, PDE7B, KLHDC4, SUOX, EIF5B, ATP6V1C2, CGREF1, SEC22B, MCCC1, SYVN1, AK4, GSTK1, MAPDA, TM7SF2, ZFYVE27, DNAJC1,
PCBD1, OPA3, RNFT2, CDK2AP1, CILK1, DTD1, XPOT, CLPTM1L, FAF1, PPM1G, POLR3G, RNF4, HMGCR, OTUD7A, RNPEP, ZDHHC14, EIF4G1, ENOPH1, CACNA2D2, MLXIPL, SYT10, UFL1, RDH16, TXNRD3, INTS3,
EVA1C, B4GALT7, WSB2, DUSP7, TMEM150C, DHDDS, C6orf141, CACNA1I, SLC30A10, TOX3, YARS1, RMDN2, TM9SF3, SSR1, STAT2, IRGQ, EEF1AKMT1, DACT1, CSAD, MAN2B1, TTPAL, MMGT1, VCP, NF2, MYCBP,
HSF2, ERLIN1, SLC9A6, TRAM1, CCBE1, DDX39A, MAPK13, KCNQ1, CRELD2, KCTD17, EPG5, HAPLN4, LMF1, MAST3, SELENOI, MXRA8, TIMP4, POLE4, PLPP5, DERA, SYBU, TMEM139, ACOT11, ASPH, FAM120A,
COX5A, SLC37A4, SELENOO, PSME3, RPN1, TENT5A, SLC41A2, LETM1, EIF4G2, MCEE, PIK3C2G, CHST12, TEX2, ZBTB16, ASCC3, SLC11A2, AARS1, GCLC, TBC1D9B, RBM28, FAM3D, MANBAL, SLC5A5, SLC30A5, GCHFR,
DEFB116, ZNF697, PPIB, NECAP1, GAA, WFDC3, PGM3, GPR26, CDKL2, FAM53C, HSD17B4, DEF6, VEGFA, CDIPT, SGK1, ABO, PRKAA1, IQGAP2, TSPAN14, LAMP2, PSMB4, SAR1A, LARP1B, UMAD1, ACRBP,
COBLL1, MARS2, NAGLU, ACAA2, FBXO9, RBFOX3, FSTL3, CSRP1, BLTP3B, PKNOX2, CHRM3, LPIN2, ACVR1, YIPF6, PSMA5, PDP2, TOP2B, TRIP11, RWDD4, GPS1, SURF4, FKBP11, MAST2, SERINC3, C8A,
ATG9B, GMPPB, CPNE5, CDK7, DISC1, EIF2B5, DNAJC10, TEKTIP1, ALPL, CYB5B, CALM1, EAF2, GSKIP, DAAM1, RER1, SLCO4C1, GAK, ALDH2, UFM1, KDSR, PAWR, ARG2, CLIC4, CHDH, PTPRZ1,
COG7, PDIA6, RHBDL2, ISM1, IPPK, PMEL, EEF1AKMT3, ETFRF1, CDK18, LSS, ACY1, LGR5, GALNT18, TULP1, SEC61G, C9orf50, USP33, COPE, CASP2, SC5D, CPQ, DNAJB11, CGRRF1, PFKFB2, GTF2H3,
STX5, AKAP13, CCDC47, EDEM3, SERF2, MCTP2, PEX5, SFXN2, DHX29, SURF6, PDK3, RABGGTB, MARS1, TALDO1, RNASEH1, DLGAP3, LMAN1, ATP6V0A2, TM9SF1, MACROD1, NFIL3, NOP16, STX12, TESK2, DPYSL5,
HSPA13, HTR3A, YDJC, ENPP3, DDIT4, NRDC, PSME4, USP38, SPINK14, SEC61B, PRKCSH, PCCA, CACUL1, PCYOX1, URB1, CKS1B, SCFD1, TM2D2, SEC24D, TXNRD1, JMJD8, SRM, S100A10, PLD3, XPNPEP1,
SERTAD2, ABCB11, EDEM2, CHRNB3, NSF, RAB8A, SDF4, SLC33A1, SLC12A2, GPER1, PRDM15, BCCIP, DCXR, GSTZ1, SLC17A9, LDLR, MSMB, SPG7, RNF149, SCCPDH, DNASE1L2, PURA, TSLIG3A, KATNBL1, GSTO1,
OSTN, CCDC93, DDOST, ANO10, LPCAT4, DOC2B, HIBCH, DHRS1, DPH3, CLDN14, ARPP19, A4GALT, MCCC2, LMO2, GOLT1B, KCNK3, ALDH5A1, UBFD1, CITED2, RAVER2, DCLRE1B, DGLUCY, STT3A, KCNC3, MFHAS1,
PRPS1, FAM149A, ACAD11, MRPS6, CANX, GRHL2, PRRG2, ARFIP2, NAPG, SLC25A30, LIN52, SGMS2, MRPL36, DPP3, OSBP, TMPRSS4, MANF, SNTB1, NFE2L3, DPF1, PTCHD1, MCM2, SKIC8, RAB11FIP1, NARS1,
LGALSL, DNAJC3, RAB10, CTHRC1, POP5, YKT6, SLC7A4, TMC6, RAB38, TRAFD1, DHTKD1, ADGRB1, MTHFD2, ERP44, YBX3, PRODH, NOL6, RAPGEF3, SERP1, SSMEM1, SLC39A7, MORF4L2, PHYH, USP53, ABHD2,
SND1, PAPSS2, CTPS1, VBP1, SNAP29, GATC, FDPS, MAPRE3, CAD, SGSM1, ARCN1, DDX19B, PPP3CA, GALNS, SPPL2A, FKBP9, RAB11FIP4, ATP6AP2, PROSER2, RRBP1, KIF21A, PSMB2, NDE1, CHP1, BTG2,
TIMM29, ADGRG6, SELENOF, SLC5A1, CCDC127, SLC20A2, RNF157, SEL1L, LEO1, CHMP1B, SLC38A1, RAB3D, YIPF1, TNPO2, RAP1A, GPR155, VPS37A, GALM, SCRIB, NRIP1, SHMT1, TMEM41B, SYNDIG1L, EIF2S1, LMAN2,
NUPR2, SEC16A, NGLY1, PDLIM1, HK2, MAP3K6, RCN1, LZTS1, COL7A1, TMEM131, ALG9, RAB5IF, TANGO2, PLS1, EIF4EBP1, LRRC3B, MRTFA, ALG5, ELP2, BRPF1, SPINK1, ISG20, BMPR1B, CAB39L, LONP2,
MRPL53, TREH, AP3M1, PSD4, MYDGF, DUSP23, C2CD4A, TIMM17B, ZCCHC2, SLC18A1, DEGS2, NFXL1, LRP11, AHCYL2, MMUT, COPA, BIRC2, DNAJB5, ABHD13, TRABD, LONRF3, ARMCX3, USP16, RNF11, SLC7A5,
NRG1, ABCD3, OST4, MAN2A1, NKTR, GALNT9, SNAP47, MYO1E, NACC1, NKX3-1, SLCO3A1, PARP8, LIG3, MUC21, FZD5, LRATD2, ARL1, HACD2, MIA, ZNF664, ARF4, MT3, ITPRIPL1, SYN2, MBLAC2,
G6PC2, ALG10, PALS2, COPG1, IRS1, MYO16, SLC1A4, ZNF106, PTRH2, MOB3B, HMGCS2, ACOT6, TCAF2, HCFC2, CEP76, UBE3A, TFG, IPO4, SKIC3, HBS1L, ERCC8, MSRA, RPN2, ACP5, SRPRB,
SFXN1, TMEM183A, ATP5MC1, EMC7, PHGDH, RAB1B, PSCA, SEC13, SSR4, BRMS1L, BAG1, MAN1A1, ACTR1B, GALE, SNF8, HDAC9, RANGAP1, NOP10, B4GALT6, LAPTM4A, ANKH

Decreased expression (821):
ABCA1, ABCA4, ABCC3, ABCC5, ACAD9, ACADL, ACADVL, ACAP2, ACIN1, ACSL3, ACSS1, ACSS3, ACVR2A, ADCK5, ADD1, ADD3, ADGRF4, ADGRG7, ADGRL2, ADIG, ADISSP, AGAP1, AGFG2, AGMO, AHR,
AIF1, AIF1L, AKT2, ALCAM, ALDH3A1, ALPK1, AMOT, ANKRD22, ANKRD44, ANP32A, ANTXR2, ANXA5, APLP2, APOBEC3H, APPL2, AQP4, ARFRP1, ARHGAP45, ARHGAP6, ARHGAP9, ARHGEF10, ARHGEF2, ARHGEF3, ARHGEF4, ARL14,
ARL4C, ARMC10, ARPC1B, ARRB2, ASTN2, ATG10, ATG14, ATP10B, ATP1B2, ATP2C1, ATP8A2, B4GALT4, BACE2, BARX2, BASP1, BBIP1, BBOX1, BBS1, BCL2L11, BCL2L14, BCL7A, BCL9, BEND7, BEX2, BEX4,
BIK, BLNK, BRIP1, BSPRY, BTBD8, BZW2, C16orf46, C20orf173, C2CD5, C2orf72, C3orf80, CA2, CA8, CABIN1, CALM2, CALN1, CAMK1, CANT1, CAP1, CAPG, CAPN5, CAPSL, CARMIL3, CBR4, CBX6,
CCDC14, CCDC148, CCDC163, CCDC3, CCDC82, CCDC88B, CCDC9, CCDC90B, CCT4, CD180, CD1D, CD226, CD276, CD300A, CD300LF, CD3E, CD3G, CD44, CD52, CD68, CD7, CD81, CD96, CDC14A, CDC42EP1,
CDC42EP4, CDH17, CDH3, CDK14, CDKN1B, CENPB, CEP112, CEP250, CEP89, CFAP20, CFAP251, CFAP57, CFAP69, CGN, CHD3, CHD7, CHGA, CHL1, CHN1, CHODL, CHST11, CIPC, CIRSR, CISH, CLCN6,
CLEC7A, CLSTN1, CLU, CNN3, CNOT12, CNOT8, CNTNAP2, COL17A1, COL5A3, CORO6, COTL1, CPEB2, CRACDL, CRADD, CREBL2, CRIM1, CRIP2, CRTC3, CRYM, CRYZ, CSF2RB, CSTPP1, CTNNB1, CTSH, CTSS,
CTSW, CUEDC1, CX3CL1, CX3CR1, CXADR, CXCL16, CXCL17, CXCR4, CYB5R3, CYBA, CYLD, CYP19A1, CYP2F1, CYP2S1, CYP4X1, CYTIP, DAB2IP, DACH2, DAPK1, DAPP1, DBNDD2, DBP, DCDC2, DDAH2, DDX52,
DECR1, DEGS1, DENND2D, DENND4B, DENND5B, DEPP1, DGAT1, DGUOK, DHRS3, DIPK2A, DKK3, DMTN, DNAH1, DNAJA2, DOCK10, DOCK5, DOCK6, DOCK7, DRAM2, DTNBP1, DTX3, DUSP16, DYNC1I2, DYNC2I1, DYNC2LI1,
DYNLL2, DZANK1, EDAR, EEA1, EEPD1, EFNA1, EFNB2, ELAC1, ELF3, ELK3, ELOVL7, ENDOV, ENPP1, ENPP4, ENTREP1, EPB41L1, EPB41L4B, EPHX1, EPN2, ERICH2, ESR1, ESYT3, ETFBKMT, ETS2, ETV6,
EVPL, EVX1, EXOC4, EYA2, EZH1, FABP5, FAM124A, FAM234A, FAM234B, FANCC, FBXL5, FBXO21, FCER1G, FCHO1, FEM1C, FERMT1, FETUB, FGD3, FGFR2, FMO3, FNBP1, FNDC5, FNIP2, FOSL2, FOXJ2,
FOXK1, FOXQ1, FRG1, FRRS1, FSCN1, FUS, FUT2, FXR1, FZD8, GAB1, GABBR1, GABRP, GALNT6, GAS6, GATA3, GATM, GCNT2, GEMIN5, GHRL, GIGYF1, GIMAP4, GIMAP8, GIT2, GLUL, GMPR,
GNB5, GPAT4, GPR132, GPR137C, GPR146, GPR39, GPR65, GPR68, GPRASP1, GPRASP3, GPRC5C, GPS2, GPT2, GRAP2, GRB7, GREB1L, GRID2, GRK3, GSAP, GSTT1, GZMB, H6PD, HADH, HAUS8, HCLS1,
HDAC6, HECA, HFE, HIVEP2, HJURP, HMCES, HMGB1, HNRNPA1, HNRNPH3, HOMER3, HOPX, HOXA10, HOXA13, HP1BP3, HPGDS, HSD17B11, HVCN1, ID2, IDS, IFT80, IFT81, IGSF9, IKBKB, IL13RA1, IL15,
IL1R2, IMMP2L, ING5, INHBB, INPP5E, INPP5K, IRF1, IRF2BPL, ITGAE, ITGAL, ITGAX, ITGB4, ITPR1, ITPR2, ITPRIP, JADE1, JAG1, KCNG2, KCNK13, KCNK5, KIAA1217, KIAA1671, KIF1C, KIF26B, KIF3A,
KIF9, KIFAP3, KIZ, KLC4, KLF10, KLF11, KLF6, KLF7, KLF8, KLHDC8B, KLHL38, KLHL6, KNDC1, KRABD3, KTN1, LACC1, LAD1, LAMA5, LAPTM5, LARGE1, LARP7, LASP1, LAT2, LBH, LCMT1,
LCP1, LDAF1, LDB1, LGALS3, LGR4, LHFPL1, LHFPL2, LIMD2, LIMK2, LIPC, LMO7, LNX1, LPAR6, LPXN, LRRC31, LRRC4, LRRC49, LRRFIP1, LRRN3, LTB, LTBP3, LURAP1L, LYZL4, MACROH2A2, MAGI3,
MAL2, MAML2, MAOA, MAP3K1, MAP3K20, MAPK12, MAPRE2, MARCHF3, MARCKSL1, MARK2, MBNL1, MBP, MDFIC, ME3, MEIOB, MEMO1, MFF, MIB2, MICAL2, MIDN, MLLT6, MMP14, MMP15, MNMIP1, MOCS1,
MPG, MPZL2, MR1, MRAS, MRE11, MRTFB, MS4A7, MSR1, MSX2, MTMR3, MTUS1, MVP, MYCL, MYLIP, N4BP2L1, NAA35, NAV2, NCOA3, NECTIN3, NECTIN4, NEDD4L, NEK10, NFIB, NFIX, NFKBIA,
NFKBIZ, NGEF, NHSL3, NICN1, NKG7, NME5, NONO, NOXA1, NOXO1, NPM1, NPNT, NR1D1, NR1D2, NR3C2, NSMAF, NSMF, NSUN6, NUB1, NUMA1, NXPE4, ODAM, OOSP1, OPHN1, ORAI2, ORC3,
P2RX6, PABPC1, PADI4, PAMR1, PARVG, PBX1, PCDHB15, PDCD4, PDE1B, PDE3A, PDE7A, PDLIM5, PDP1, PDZD4, PER3, PEX3, PFN2, PGM2L1, PGR, PHACTR1, PHACTR2, PHKA2, PHLPP1, PIEZO2, PIK3AP1,
PIK3CG, PIK3IP1, PKIB, PKP4, PLAGL1, PLCD3, PLCE1, PLCG2, PLD2, PLEK, PLEKHA2, PLEKHA6, PLEKHG1, PLEKHG6, PLP1, PLXDC1, PLXNA3, PLXNB2, PNPLA7, POLD3, POLI, PPP1R16A, PPP1R1B, PPP2R5A, PRICKLE1,
PRKAR2B, PRKD3, PRMT2IP, PRPF40B, PRPSAP2, PRUNE1, PRXL2C, PSMB8, PSME1, PSPC1, PTGS1, PTK7, PTPMT1, PTPN12, PTPN3, PTPRA, PXN, PYGB, QPCT, QSOX1, QTMAN, RAB17, RAB28, RAB32, RAB34,
RAB43, RABGEF1, RAC2, RAD52, RALGAPA2, RAP1GAP2, RAP2B, RASA2, RASAL3, RASGEF1B, RASGRF1, RASSF6, RASSF7, RASSF9, RBBP8, RCBTB2, RDH10, RDM1, RECQL5, REPS2, RERE, RESF1, RETSAT, RFX3, RGL2,
RGS10, RHEBL1, RHOBTB1, RHOG, RIN2, RIPK4, RIPOR3, RNASE12, RNF128, RNF43, RPRD2, RSAD1, RTEL1, RTN4, RUNX1, S100A11, SAP130, SAP30BP, SBSN, SCAPER, SDHA, SELENOW, SEMA3F, SEMA4C, SETD1A,
SETD5, SFSWAP, SFT2D2, SGPL1, SH2D4A, SHANK2, SHF, SHISA5, SHROOM4, SIK1, SIRPA, SIX1, SKI, SLAMF7, SLC16A11, SLC22A23, SLC26A1, SLC26A8, SLC27A1, SLC37A2, SLC39A8, SLC43A2, SLC44A1, SLC7A10, SLC7A2,
SLC9A1, SLTM, SMAD4, SMC6, SMIM30, SMIM5, SMURF1, SMYD3, SNRK, SNW1, SNX20, SNX30, SNX33, SNX5, SOAT1, SOCS2, SOCS5, SOWAHB, SOWAHC, SOX4, SP100, SPA17, SPART, SPATS2, SPECC1,
SPICE1, SPMIP11, SPNS2, SPOP, SPRY1, SPSB1, SPTAN1, SPTLC3, SQOR, ST3GAL3, ST3GAL5, STARD3, STARD3NL, STAT6, STEAP2, STK26, STRADB, STRIP2, STYK1, SUGT1, SUN2, SWAP70, SYNE2, SYTL3, TAC1,
TANC1, TAX1BP1, TAX1BP3, TBC1D17, TBC1D24, TBX21, TCEA3, TCOF1, TEC, TECPR1, TEX9, TFCP2L1, TGFB2, THRA, TIFAB, TIMP2, TINAGL1, TJAP1, TJP2, TLCD4, TLR4, TLR5, TMCO4, TMEM106A, TMEM131L,
TMEM154, TMEM213, TMEM26, TMEM273, TMEM40, TMEM43, TMEM45A, TMEM63A, TMEM64, TMEM86A, TMEM8B, TMEM98, TMPO, TMPRSS2, TMX4, TNF, TNIK, TNRC18, TNS2, TP53BP1, TPBG, TPD52L3, TRAPPC12, TRDMT1, TREM2,
TREML2, TRIM29, TRIM36, TRIM68, TRIM8, TRPC6, TRRAP, TSC22D4, TSGA10, TSPAN12, TSPAN4, TSPAN9, TTBK2, TTC3, TTLL13, TXNDC16, TYROBP, UBA7, UBD, UBE2R2, UCKL1, UGDH, ULK2, UNK, UPK1B,
USE1, USP11, VANGL1, VAV2, VAV3, VEZF1, VPS13D, VPS26B, VPS41, VSIG10, VTCN1, WDPCP, WDR19, WDR97, WLS, WSCD1, YAE1, YPEL1, YPEL3, ZBTB12, ZBTB14, ZBTB37, ZBTB39, ZC3H4, ZC3HC1,
ZCCHC7, ZFAND5, ZFP36L1, ZMIZ1, ZMYM3, ZMYM4, ZMYND11, ZMYND15, ZMYND8, ZNF316, ZNF362, ZNF395, ZNF512, ZNF606, ZNF608, ZNF618, ZNF653, ZNF7, ZNF704, ZRANB1, ZSCAN2
